Organism: Homo sapiens
Source: Harmonizome dataset NIBR DRUG-seq U2OS MoA Box Gene Expression Profiles
Set type: drug perturbation
Association: gene-drug perturbation associations by differential expression of gene following drug perturbation
Measurement: gene expression by RNA-seq

Increased expression (2):
- S100A11 (S100 calcium binding protein A11)
- APRT (adenine phosphoribosyltransferase)

Set: AB-17-ZZ77_0.1uM
Dose=0.1uM, Estradiol Valerate (Novartis, 13791)
Link: https://pubchem.ncbi.nlm.nih.gov/compound/13791
